Organism: Homo sapiens
Source: CM4AI KOLF21J CRISPRi Gene Perturbation Atlas, Harmonizome

Up-regulated genes (191):
PRICKLE2, SECISBP2, GCSAML, TIGIT, DCST1, BMI1, OR56B2, ATP8B2, NANOS2, TMEM235, FPR2, LRTM3, EN1, CPHXL, FYN, PRG2, SPACA5, C2orf78, NTSR2, CAPN8, RASA4, GRAP, CEACAM8, FUT6, OR10G3,
PTTG2, PON2, RBL2, STMND1, ZPLD1, OLIG2, NAA11, CCNT2, NT5C1A, FAR2, PFDN1, MILR1, NMBR, IL25, TMEM95, ADAM8, DHH, SIGLEC16, BPIFB1, SPINK9, XCL1, FBLN1, GRAP2, ATOH1, MINDY4B,
COXFA4L3, MRGPRX3, SIRT7, ZNF239, PI16, MFAP5, SERPINC1, LMNTD1, ZFYVE16, PROX1, SYCE3, SACK1C, EHF, DUXB, TCF21, CALML6, ADH1A, MS4A15, TDRD12, METTL2B, TNNT3, CCDC59, GORASP2, KCNA6, RSPO3,
APOL3, COX6A2, AGTR1, CIMIP2B, ERVW-1, OR9H1, FAM180B, CYP2D6, SPMAP2L, CCDC18, NT5DC4, C7orf57, SPATA9, MS4A18, RNFT1, UBE2M, HRCT1, LY6K, SEPTIN11, SSMEM1, TAGAP, PALMD, CYP4F12, CELA1, NQO2,
DPEP2, FRMD7, ACOT8, TAS2R10, CACNG3, CILK1, NIPAL4, MUC13, GBP2, GADD45G, CHRNA10, AVPR1B, KAZALD1, CD33, TRIM31, EDN3, LRRC70, DYNLRB2, GATM, PIP, LAX1, NDUFA11, MUC21, PCDHGA4, OR5H6,
COMP, P2RX2, NUTM2B, ANGPTL8, MAGEC3, CD68, HOMEZ, LCN1, NOTUM, HECTD3, FGD2, ABCC11, COX4I2, ABCG1, MINPP1, STEAP4, OR4D2, NRBP1, SLC6A20, TRIM10, TMEM212, CDC40, KLF16, TLR8, FBXO40,
OR8J1, SBSN, DND1, ERICH6B, MALT1, PMCH, TGM6, PRSS22, INTS9, FPR1, MTNR1B, LY9, LMX1A, COPZ2, ZSCAN5B, LGI3, BIRC6, SSTR5, DIPK1C, KIAA1755, AP3M1, LOC107986837, PRR29, LOC124903372, HRG,
C6orf141, IGFL2, C6orf118, GUCY1A1, PSMD2, TICAM1, TMF1, DDX23, PRDM9, FGF17, LCN9, VTA1, CLEC12A, SLIRP, PRICKLE1, SPDYC

Silenced gene: ZSCAN26
